Cell-essential genes in KBM-7
Homo sapiens, BioGRID ORCS

The threshold used to determine significant genes is -log10(corrected p-value)>1.3

Cells: KBM-7 (Chronic Myeloid Leukemia Cell Line)
Setup: Timecourse, 12 Doublings
Phenotype: cell proliferation
Library: Human CRISPR Knockout Pooled Libraries (Enriched Sub-pools) (CRISPRn, knockout, Cas9)
Format: Pool, negative selection
Genes scored: 7114
Analysis: Kolmogorov-Smirnov
Hit criterion: Score.2 (Log10 (Corrected p-Value)) > 1.3
Study: Wang T (2014), PMID 24336569

Hits (321):
DBR1, RBM14, PREB, RPL9, PSMA7, RPP21, GTF2B, TPT1, PCNA, NOB1, DRAP1, PAK1IP1, ANAPC4, AIRIM, RAD51D, PCF11, INTS15, CDC16, IARS1, CDAN1, SEH1L, ORC6, THAP1, POLR2L, BCR,
POLR2E, SLC7A6OS, RPS20, RPL23A, PHB2, EIF6, HSPA9, ERCC2, SF3A3, SRSF1, SPC24, EXOSC4, CDC123, RPL12, KAT5, RPA1, MPHOSPH10, SRSF2, RPL21, CFAP298, POLR2A, FEN1, RPS2, RPL34, TSEN34,
DCTN3, TSEN54, RPS10, THAP11, SRSF3, PTPA, WDR74, ELOB, CENATAC, EIF1AD, NIP7, HSPA5, RPS18, METTL3, CRCP, TUBB, POLR3H, RFC3, POLR2I, PRMT5, IPO7, RPL37A, UHRF1, VCP, RPL36,
TXNL4A, RPL13A, STAT5B, NAA10, RAN, TUBG1, SNAPC5, RPL3, RPL11, RPL18A, CCT4, MED30, RPL37, NCBP2, RPS11, CSTF1, RPL8, RPL7A, PRIM1, HNRNPK, PTTG1, RFC5, POP5, UROD, POLA2,
CCT2, RPS5, NIFK, TRNAU1AP, NOP16, RPS9, DSCC1, PHB1, NUDT21, RPS15A, RPL5, PSMD2, COASY, RPL15, GINS3, BCL2, RPL23, GTF2A2, RBBP6, NUDC, HEATR1, WDR12, PSMD6, BUD31, BRD8,
PRPF6, TIPRL, SSRP1, YARS1, SRSF7, POLR2G, SMG6, POLE2, TCP1, POLR2C, IRF2BP2, RPRD1B, SF3B2, PRPF19, TIMELESS, INTS10, EIF4A3, RPL13, RPS4X, DR1, MED8, RPL7, CLTC, FTSJ3, WDR82,
RMP64, RPN2, POLR3K, WDR43, EXOSC8, PCBP1, RPS8, VMA22, RNF8, RNASEH2C, RPL7L1, MRPL41, IMPDH2, BCL2L1, MMS22L, TICRR, METTL1, KAT7, DCAF7, PSMC3, TKT, HNRNPH1, MYC, CDC73, STRAP,
HDAC3, PFN1, RPS14, CKAP5, MNAT1, WDR24, DDX1, TEDC1, SLC25A26, TAF3, MED11, CFL1, CPSF6, DIMT1, UBR4, TOP2A, GTPBP4, CARNMT1, MED19, LSM11, ASH2L, NUCLEOLIN, PDE4DIP, XRN2, SNU13,
SMC2, RCC1, DSN1, GTF3C1, IKZF2, COPS6, TELO2, YY1, CIAO2B, PFDN5, SRSF6, DYNC1LI1, MYBL2, NUP188, RPL30, UBA5, KMT2A, POLR2D, HAUS8, SRRT, SEPSECS, RPF2, CPSF4, DDX54, SRSF11,
SRFBP1, RPS3A, MCM6, FIP1L1, NDUFB6, TNPO3, POLD2, SYMPK, NOC4L, TUBE1, DNM2, WEE1, CHD8, SUPV3L1, UTP23, TONSL, RPP38, RPS3, MICOS13, TADA3, MASTL, OIP5, DNAJA3, GTF3A, ELL,
HNRNPA2B1, MYB, SDHAF4, SAMD4B, EWSR1, POLR1E, GTPBP10, HECTD1, ELP4, DNA2, TMEM147, PRPF3, MDN1, RRAGA, TP53RK, PUF60, CHCHD1, USP39, EFTUD2, ACIN1, PRELID1, MTA2, PPWD1, EZH2, ASPM,
SRRM2, ANKRD17, UQCC3, RAB5IF, CENPL, DGCR8, MUSK, PEG3, PINK1, ZNF675, SOX4, ZNF211, CSNK1G2, ZDHHC9, FAM53B, ZNF683, MARK4, BEX3, ADNP, ESR2, HOXD3, STK32A, STK25, CSNK1G3, GRK6,
CDK17, TP53, LATS1, NEBL, AGAP3, GUCY2C, ELAVL1, LPIN1, STK33, TMEM51, SNRK, PAK3, EYA4, ATXN1L, MARK3, NAP1L3, SLK, UTY, POU5F2, NHS, CASP8
